Organism: Mus musculus (genes given as human orthologs)
Source: ChEA3 benchmark signatures
Content: genes that go down after a single transcription factor is knocked out, knocked down or overexpressed (GEO study)

Genes (261):
SCPEP1, ELOVL5, CST3, CHDH, IFNAR2, SKAP2, SLPI, AHSP, STX7, CD68, CNP, ITGB7, UBC, CTSE, HAVCR1, NCF1, KCTD14, IDI1, LGALS3, SELL, PIK3AP1, GBP6, SH2D5, OAZ1, ATP8B4,
GPR25, S100A6, BACH2, TCF4, SLC41A2, CNN2, RHOQ, CLEC10A, MPEG1, SPTSSA, MAGT1, TAGLN2, GRN, KCTD12, CLK1, PPM1M, CYTIP, FTX, GNS, SNX18, ADCY7, CD48, BCL2, PARP8, ACTG1,
RELL1, ATP6AP2, CSF2RBP1, MGAT1, KMO, UPB1, SLC38A1, PADI2, PSAP, PLD4, S100A11, TTC13, LAMP2, TMSB4X, NSMAF, STK4, TUBB2B, EMC3, IL7R, PPM1H, PYHIN1, GVINP1, P4HB, ATP1B1, HPSE,
EMB, TPM4, DNAJB9, CYB561A3, PXYLP1, PLEK, FCER1G, HMGN3, P2RY14, MGST2, CTSH, PLAC8, KLK1, CTSL, PTPRC, FRMD4A, SHISA5, SDC1, MYL6, TMED9, TAPT1, KLF4, HSPA5, FMNL2, ASAH1,
FTH1, NNT, RGS2, RUNX2, ITPR1, RNASE6, ST8SIA4, IFI30, KLRD1, NOTCH2, GSN, DAZAP2, LGALS1, UNC93B1, BFSP2, VEGFC, DAP, RAPGEF2, CTSZ, PRR13, ARHGAP17, S100A8, COX6A2, CAMK1D, MBNL1,
GNG10, HEXA, PHKB, SEPTIN9, SELENOS, IVNS1ABP, PPFIA4, GRIA3, ALOX5AP, CD44, LY6E, FYN, NUP210, SPCS3, FCRLA, LSP1, ATP6V1D, CYBA, SLC25A53, LAPTM5, CHST15, FLT3, TSC22D1, RPL10, MALAT1,
SRGN, LAMP1, SLC44A2, VBP1, CYBB, CYTH4, EEF1A1, EMP3, RPS6KA1, TYROBP, KBTBD11, TUBA1A, DIPK1A, SCP2, S100A9, SLC35D3, MPO, NFKB1, HVCN1, RABGAP1L, NUCB2, SNX5, RPLP1, ITM2B, ITGB2,
IRF2BP2, SYNGR2, ATP6V1G1, SMIM5, IRF8, EEIG2, CD7, AFF3, BST2, REXO2, CORO7, CTSA, CTSB, PRXL2C, TMEM229B, CCR9, AKR1A1, HMGN1, TFRC, SORL1, BLOC1S2, CD53, CXCR3, EID1, MANF,
PTGER4, LAIR1, RBM7, BTG1, LACTB, PAM16, PPIB, SELPLG, DENND5A, SLC4A1, STK17B, NPC2, ARHGEF6, ATP6V0E1, CADM1, LYN, BLK, PIP4K2A, CHMP4B, SNHG8, RAP1A, RAB33B, CD164, MCTP2, ITM2C,
HMGCS1, SLCO4A1, KLF2, MACROH2A1, NRP1, TRIM25, LY86, MNDA, TMBIM6, NPC1, CARMIL1, GZMA, TSPO, SMIM14, RPS29, HSP90B1, IQGAP2, ABHD17B, SELENOW, EVI5, TEX2, CTNNA1, HEXB, SPIN1, GPX1,
ATP6V0C, GLTP, FYB1, MTPN, NPTN, DCTN6, TPD52, CTSS, FOS, S100A10, XIST

Experiment: POU2AF1 OE MOUSE GSE12421 CREEDSID GENE 2312 DOWN
